CPC013 A549 6H-BRD-K50140147-10.0
Homo sapiens, Enrichr library LINCS L1000 Chem Pert

Set type: genes differentially expressed after treatment with a drug or compound
Resource: https://clue.io/

Up-regulated or higher (111):
GUF1, PRDM16, EPAS1, CCDC91, HNRNPR, CHKB, IGFBP1, EIF1AX, DNAH3, ATXN10, NOLC1, FMO5, LONP2, BAIAP2L2, PTPN6, HCG4B, NR2E3, KXD1, ATP5F1D, NOS3, USP6NL, MAPRE3, ERAP1, NCAPD2, RAD50,
DYNC1LI2, LSM14A, GYS1, KCNJ12, PPP1CA, ARSD, PVR, POU3F2, ADCYAP1, CCDC92, ARID3B, SORBS3, FOXG1, CDC5L, CSHL1, EFCAB11, TAF1A, ITCH, CYP1A2, PPP1R17, ERG28, PTGDR, MVB12B, PRPH, HESX1,
LINC00588, LHCGR, UBAP2L, NRXN2, MYDGF, GGCX, AOX1, FAM131B, ABI2, PRDM10, DTNA, PTK2B, KIAA0894, NPHP4, BLTP2, CRBN, GINS3, ALDH6A1, ELOVL6, TNFAIP8, EPS15, BCKDK, GPC4, POLR2B, DLGAP2,
TIPARP, ARHGAP35, BCL10, ANP32A, ELAVL1, APRT, EHD2, MATCAP2, PLSCR1, CDC45, ACTL7A, CDHR1, ASMT, HAVCR1, ASIC2, DEXI, HUS1, DMPK, CAV2, CACNA1D, AGRN, LOC220594, BBS9, PROM1, ATP2A3,
ERBB3, ERC2-IT1, RBPMS, LYRM1, BEX4, DPM2, BLOC1S1, COCH, FRS2, GAR1, CYP2D6

Down-regulated or lower (82):
- NALF1 (NALCN channel auxiliary factor 1)
- VAT1 (vesicle amine transport 1)
- LINC01565 (long independently transcribed non-coding RNA 1565)
- LHX1 (LIM homeobox 1)
- ASGR2 (asialoglycoprotein receptor 2)
- DMP1 (dentin matrix acidic phosphoprotein 1)
- LRP3 (LDL receptor related protein 3)
- ABHD2 (abhydrolase domain containing 2, acylglycerol lipase)
- AURKA (aurora kinase A)
- AVEN (apoptosis and caspase activation inhibitor)
- COPZ2 (coat protein complex I subunit zeta 2)
- DNAJC4 (DnaJ heat shock protein family (Hsp40) member C4)
- TGM1 (transglutaminase 1)
- ARHGAP25 (Rho GTPase activating protein 25)
- ZNF783 (zinc finger protein 783)
- CHD8 (chromodomain helicase DNA binding protein 8)
- MAMLD1 (mastermind like domain containing 1)
- HBB (hemoglobin subunit beta)
- DAG1 (dystroglycan 1)
- ARHGAP33 (Rho GTPase activating protein 33)
- CLEC7A (C-type lectin domain containing 7A)
- PIK3R4 (phosphoinositide-3-kinase regulatory subunit 4)
- NRAS (NRAS proto-oncogene, GTPase)
- CAND2 (cullin associated and neddylation dissociated 2 (putative))
- SCAND1 (SCAN domain containing 1)
- XBP1 (X-box binding protein 1)
- CRYZ (crystallin zeta)
- TFDP1 (transcription factor Dp-1)
- HAMP (hepcidin antimicrobial peptide)
- ADRA1A (adrenoceptor alpha 1A)
- IREB2 (iron responsive element binding protein 2)
- ALDH1A2 (aldehyde dehydrogenase 1 family member A2)
- HES1 (hes family bHLH transcription factor 1)
- FUT9 (fucosyltransferase 9)
- GPRASP3 (G protein-coupled receptor associated sorting protein family member 3)
- TNC (tenascin C)
- BAZ2A (bromodomain adjacent to zinc finger domain 2A)
- OR2W1 (olfactory receptor family 2 subfamily W member 1)
- CILP (cartilage intermediate layer protein)
- FPR3 (formyl peptide receptor 3)
- CXCR5 (C-X-C motif chemokine receptor 5)
- EGFR (epidermal growth factor receptor)
- CAPN10 (calpain 10)
- FAM153A (family with sequence similarity 153 member A)
- C11orf71 (chromosome 11 open reading frame 71)
- C1QB (complement C1q B chain)
- TNFRSF4 (TNF receptor superfamily member 4)
- GTF2E2 (general transcription factor IIE subunit 2)
- ATP6V1D (ATPase H+ transporting V1 subunit D)
- ELL2 (elongation factor for RNA polymerase II 2)
- LST1 (leukocyte specific transcript 1)
- HTR3A (5-hydroxytryptamine receptor 3A)
- SH3BP5 (SH3 domain binding protein 5)
- FAM149B1 (family with sequence similarity 149 member B1)
- CD8B (CD8 subunit beta)
- APOC4 (apolipoprotein C4)
- NUP62 (nucleoporin 62)
- CTTN (cortactin)
- BRCA2 (BRCA2 DNA repair associated)
- EIF5A (eukaryotic translation initiation factor 5A)
- BCAR3 (BCAR3 adaptor protein, NSP family member)
- BPESC1 (blepharophimosis, epicanthus inversus and ptosis candidate 1)
- IER3IP1 (immediate early response 3 interacting protein 1)
- GLP2R (glucagon like peptide 2 receptor)
- IL16 (interleukin 16)
- BTD (biotinidase)
- NGRN (neugrin, neurite outgrowth associated)
- ATP8B2 (ATPase phospholipid transporting 8B2)
- LAMA3 (laminin subunit alpha 3)
- COL4A3 (collagen type IV alpha 3 chain)
- COL11A1 (collagen type XI alpha 1 chain)
- AP1M2 (adaptor related protein complex 1 subunit mu 2)
- NR4A3 (nuclear receptor subfamily 4 group A member 3)
- RADX (RPA1 related single stranded DNA binding protein, X-linked)
- STAT5B (signal transducer and activator of transcription 5B)
- PRCP (prolylcarboxypeptidase)
- CCDC59 (coiled-coil domain containing 59)
- DLEC1 (DLEC1 cilia and flagella associated protein)
- ZNHIT2 (zinc finger HIT-type containing 2)
- HADHA (hydroxyacyl-CoA dehydrogenase trifunctional multienzyme complex subunit alpha)
- BBS4 (Bardet-Biedl syndrome 4)
- ALAD (aminolevulinate dehydratase)
